Organism: Homo sapiens
Source: CM4AI KOLF21J CRISPRi Gene Perturbation Atlas, Harmonizome

Up-regulated genes (232):
ACOD1, ACOT1, ADAM29, ADARB1, ADCY6, ADRA1B, ADRB1, AIPL1, AKAIN1, AKNAD1, AMH, ANGPTL7, ANO3, ANTXR1, APOBEC3G, ARIH2, ASCL2, ATF7IP, ATP1A4, ATP2A3, AVPR1B, BHLHA9, BORCS8, BUB1, C1orf105,
C1orf232, C6orf58, CACNA1F, CAPN7, CATSPERD, CCDC117, CCDC194, CD247, CDH17, CEACAM21, CFAP99, CFHR3, CFP, CHAD, CHCT1, CIMIP7, CLCF1, CLDN34, CLRN1, CPA5, CPB2, CPHXL2, CPNE5, CPO, CREB3L3,
CRYBB3, CTAGE9, CX3CL1, CXCR5, CYP4A11, DDN, DEFB107B, DNAAF4, DNAI7, DOC2B, DUSP13B, DUXA, DUXB, DYTN, EAF2, ECM1, EFCAB14, ELSPBP1, ENTHD1, ENTPD2, EOGT, EPHA10, EPHA5, EPHA8, ERGIC2,
ERVV-2, EVPL, F5, FAM81B, FBLL1, FCRLB, FERMT3, FLYWCH1, FNDC9, FPR3, G6PC1, GAD1, GARIN1A, GATA3, GEMIN6, GJB3, GPC4, GPR12, GPR62, GRAPL, GTSF1, GYS2, HES4, HRG, HSD17B2,
IGFL2, IL17D, IL37, INPP4B, INSM1, KCNA5, KCNN4, KCNS1, KLHL1, KLHL12, KLK6, KPNA6, LRP10, LRRN4, LST1, LTB, LTB4R2, LYG1, MBD3, MET, MNX1, MT1A, MYBPHL, MYEOV, MYRF,
NAAA, NFE2, NHERF1, NHLRC1, NIM1K, NLRP5, NLRP7, NOX1, NPAP1, NPAT, NPIPB11, NPPC, NT5DC4, NTNG2, NUP85, OPN1SW, OR51M1, OR56A4, PADI1, PANK1, PCDH20, PCDHB10, PCDHB11, PCDHB13, PCDHGB1,
PEAR1, PHGR1, PIGBOS1, PKP1, PLA2G5, PLIN1, PLIN4, PNLDC1, POPDC2, PRG2, PRODH, PRTN3, PSD2, PSG8, PTGFR, PTGS1, PTPN22, RAB11FIP4, RAB7B, RASD1, RAX, RNF183, RNF38, RNPEPL1, ROR2,
RPH3A, RPL10A, RRAD, RTBDN, RUSC1, S100A5, S100Z, SAMD15, SCML4, SCN8A, SDSL, SEMG1, SERPINC1, SETD7, SFXN3, SHOX2, SIX1, SLC18A1, SLC28A2, SLC67A2, SLC9A2, SMURF1, SMYD1, SOAT2, SPART,
SPATA32, SPHK1, SPRR1B, SPRY4, STK3, SYT10, TAS2R42, TCN1, TECRL, TIMMDC1, TMEM132E, TMEM150B, TMEM72, TMEM86A, TNFRSF21, TNFRSF6B, TRAF7, TREM2, TRPM1, TTC21A, TZMP1, UBN2, UGT1A8, ULBP3, VWDE,
XCL1, YPEL4, ZFYVE28, ZNF225, ZNF383, ZNF441, ZNF492

Silenced gene: PFKFB2
